Gene set: LJP006 HS578T 24H-ZSTK-474-0.37
Species: Homo sapiens
Database: Enrichr library LINCS L1000 Chem Pert
Set type: genes differentially expressed after treatment with a drug or compound
Resource: https://clue.io/

Up-regulated or higher (114):
SPRED2, ITM2B, FGB, MAGED1, HLA-DRA, AGL, ARMCX1, SOX4, SELENOP, F2RL1, TCF4, MFGE8, TCF7L2, GPX3, RNF44, ASS1, RAPGEF5, RPS11, ANGPTL2, HOXA5, SIDT2, CD55, GAA, ASPN, AREG,
TIMP3, CST1, TMEM135, CREBL2, CCN2, SAT1, ADIRF, LXN, YPEL5, HLA-E, SERPINE1, INHBB, LDB2, TXNIP, PECAM1, HLA-DPA1, MGP, FGG, DEPP1, TTC3, RHOV, TPP1, SLC25A6, ADA2, HMGCR,
CEMIP, GDPD5, CEBPD, SYNE3, TLR4, STX1A, P4HTM, PLSCR4, ANXA4, YBX3, GABARAPL1, IRS2, NCOA3, NR4A2, KDR, LPAR6, AHNAK2, INSR, SLC38A2, TFPI, DUSP6, IGFBP1, PERP, LETMD1, FOXO1,
ST6GAL1, ADGRF5, SH3BGRL, IGBP1, EFNA1, LDLR, FOXO4, VCAN, ITGBL1, GLUL, EGR1, MX2, SULF1, CAMLG, LAMC2, CD302, TM4SF1, TRIM22, ST3GAL5, HBP1, MNT, AZGP1, MIR22HG, FN1, MFAP5,
ZNF277, GATA3, AKAP13, CCND1, ITGAV, ASMTL, MTSS1, IFITM1, COL10A1, GLRX, HERC6, SLC38A1, COX7A1, N4BP2L1

Down-regulated or lower (120):
STMN1, MLLT11, NEMP1, TFRC, KRT13, RFC5, RNASEH2A, DONSON, CENPA, GINS2, DBF4, DNMT1, CENPU, MELK, TACC3, HSPD1, NUP62, SPC25, RFC4, MCM5, ESPL1, NET1, FEZ1, SRGN, KIF4A,
TIPIN, OIP5, CCNA2, DTL, CDC20, UBE2C, FANCI, TUBG1, PGAM1, POLE2, PPP1R3C, CDCA3, LYZ, FHL1, UBE2S, MTERF3, MYBL1, SHCBP1, EXO1, H2AZ2, CYP1B1, MCM4, POLA2, TSKU, FGFR3,
GATM, PBK, CENPN, ATAD2, HAT1, CDCA4, DDIT4, MCM3, RFWD3, SLC39A8, TRIP13, ENO3, AK4, RFC3, MCM10, PLOD2, CDC45, AURKB, CDC25A, GALE, SLPI, ATP1B1, PSMC3IP, PSRC1, ASF1B,
AURKA, PNP, BIRC5, ZWINT, CEP55, MCM7, CDK2, FEN1, PLK1, FOXM1, PRC1, PARP2, RRM2, SNRNP25, BRCA1, JCHAIN, TK1, CDC6, RAD51AP1, GTSE1, MCM2, SPP1, DSCC1, DCK, RAD51,
RFC2, KLK11, GINS1, MYBL2, KRT4, KIF18B, TUBB4B, BNIP3, HMGB1, NCAPG, LIG1, CSE1L, CADM1, RANBP1, CXCL8, FIRRM, NCAPG2, LMNB1, PRAME, CLDN3
